PAK1 knockdown 96h HT29
Homo sapiens, Enrichr library L1000 Kinase and GPCR Perturbations

Set type: genes differentially expressed after knockdown, knockout, mutation or overexpression of the named gene
Resource: https://clue.io/

Up-regulated or higher (300):
ABCA2, ABCA4, ABCC10, ABCC9, ABCD4, ABR, ACADSB, ACSBG2, ADAM20, ADAM3A, ADAMTS13, ADCY6, ADGRB2, AKAP3, ALDH1L1, ALPI, ANKRD36BP2, AP1G2, APCS, ARL14, ATG14, ATOH1, ATXN3, BICDL1, BMAL1,
CA8, CABP5, CACNA1D, CACNG4, CACNG5, CASP2, CBARP, CCDC15, CCDC81, CD44, CD63, CDK10, CDK5RAP1, CDKL1, CDX2, CEBPG, CHRNA2, CHRNB3, CLBA1, CLEC4E, CLMN, CLOCK, CNGB3, CNTN5, COL6A2,
CRYGB, CTIF, CYLC1, CYP2B6, DAPK2, DBNDD1, DCUN1D2, DDIT4, DDX27, DELEC1, DESI2, DIAPH2-AS1, DIAPH3, DIDO1, DMP1, DNAH2, DOC2A, DOCK3, DOCK5, DOCK6, DPH5, DPM1, DSC3, EFNA4, EIF2D,
EIF3G, ENTPD2, EPHA5, F13B, FARP2, FBXO4, FERRY3, FKBP2, FLJ11292, FLJ13224, FLJ21369, FLT3LG, FRAS1, FRK, FXYD7, GABRB2, GABRR2, GALR2, GAR1, GGTLC2, GIMAP4, GLP1R, GM2A, GNG12, GOLGA6A,
GON4L, GSE1, GTPBP1, GYS2, H2AC13, H2AC17, H2AC25, H2BC15, H3C1, H3C2, H3C6, H3C7, HAUS5, HCLS1, HLA-DOB, HMGN5, HOXA3, HOXC11, IDUA, IFFO1, IFIT3, IFNA16, IFNA21, IFNA6, IGHG1,
IGKV1D-8, IKBKB, IL22, IL5, INTS11, JAK2, KCNA4, KCNH2, KCNJ6, KCNQ3, KHNYN, KIAA1661, KIF13A, KIF24, KIR2DL5A, KIR3DL3, KIR3DX1, KLF5, KLHL12, KLHL4, KRT84, LAMA1, LAS1L, LEFTY1, LHX6,
LOC257152, LOC399491, LOC440792, LONP1, LPAL2, LPCAT3, LTB4R, LUZP1, LUZP2, LY6E, MADCAM1, MAGEA11, MAP3K7, MAPK8IP3, MAPKAPK2, MARF1, MAST2, MCF2, MED25, MGAT5, MMP9, MMS19, MRPL18, MTMR10, MTMR12,
MTSS2, MUTYH, MXRA8, NAA50, NACA2, NDUFB6, NDUFB7, NF1, NHLH2, NKX3-2, NOP14-AS1, NPC1L1, NPFF, NPIPA1, NPRL2, NR1I2, NR2E1, NUDT13, NUDT9, NUP133, OAS1, OAS2, OAS3, OGFR, OR7C1,
OR7E24, PAFAH2, PAH, PDAP1, PF4, PHF24, PHIP, PHKA1, PIDD1, PLPP2, PLSCR3, PLXND1, POLI, POLR2J, POLR3B, POPDC2, PRKAR2B, PRO2012, PRSS23, PRUNE1, PRY, PSAP, PSG1, PTGDR, PTH,
PYHIN1, QPCTL, RBFA, RGSL1, RO60, RPA4, RPL13, RPS21, RRN3, RTEL1, RUSF1, SAFB2, SCAF4, SCAMP1, SCN10A, SCN11A, SCTR, SCUBE3, SELP, SEPHS2, SETD4, SGK2, SLC35D1, SLC7A10, SMIM2,
SNTB2, SOD1, SPCS3, SPRED2, SPTLC3, SRSF6, STAT2, STYK1, SYTL2, TAS2R14, TAS2R16, TBC1D31, TEX13A, TF, THEM6, THSD4, TMEM186, TMEM63A, TNP2, TP53AIP1, TRAPPC6A, TSC2, TTPA, TUBB1, TUBB7P,
TXLNG, TYW2, UBR2, UNC5C, VARS1, VNN1, VPS37A, VPS8, WNT4, WTAP, WWOX, YIF1B, ZBP1, ZNF155, ZNF224, ZNF254, ZNF276, ZNF324B, ZNF345, ZNF362, ZNF446, ZNF484, ZNF518A, ZNF667, ZNF814

Down-regulated or lower (300):
ACADL ACSM1 ACTG1 ADGRL3 AGAP2 AIMP2 AK1 ALKBH4 AMBRA1 ANKFY1 ANKRD13C-DT ANKS1B APBB1IP APC2 ARHGAP10 ARMC7 ARMC8 ASCC2 ATF2 ATF6 ATP2C1 ATP5F1A ATP5F1D BCCIP BFSP2
BMP5 BMP8B BNIP2 BRAF BRF1 C17orf75 C1orf50 C22orf46P CACNB4 CASR CCDC106 CCDC121 CCDC68 CCDC86 CCHCR1 CCT4 CDADC1 CDC37L1 CDK20 CEBPB CENPB CENPM CEP250 CEP43 CHST8
CLCN4 CLP1 CNN2 CNOT6 CNTFR CNTLN COBLL1 COG2 COL13A1 CPLANE2 CRYBB2P1 CSF3 CSPG5 CTDNEP1 CYCS CYREN CYTH3 DARS2 DBF4 DCX DDX54 DESI1 DGKG DIO1 DLX6
DNA2 DNAAF8 DNMT3L DRD2 DUS4L DUX1 DVL3 DYNC1LI2 DZANK1 EBI3 EEF1A1 EFCAB6 EGOT EPHA3 ERC2 ESYT1 ETV2 EXOSC9 FKRP FLJ20712 FNDC8 FOLH1B FOXL1 GBF1 GDAP1L1
GFRA2 GIPR GJC2 GLRX3 GMEB1 GNG7 GNPDA1 H2BC14 H3-4 HERC4 HIF1AN HIVEP3 HLA-DRB6 HNF4A HNRNPA3 HOOK1 HOXB3 HTR7P1 HYAL3 IFI16 IFNA2 IFT52 IL21R IL23A INHBB
INTS12 INTS14 IQCH ITPR1 KIFC3 KMT2D KPNA5 KRR1 KRT19P2 KRTAP5-8 LARP1 LGALS14 LILRA1 LIMK1 LMX1B LRRC20 LRRC49 MAP2K3 MAP2K4 MBL1P MBOAT7 MCM7 METTL16 MGMT MLLT10
MMP16 MORF4L1 MRAS MRPS16 MYCN MYCNOS MYD88 NCOA3 NDFIP1 NEU2 NFKB2 NLGN3 NOL10 NOP16 NOP56 NRP1 NSD2 NTN3 NUMB OBI1 OPCML OPHN1 OR3A2 PACSIN3 PAICS
PAOX PARD6B PBX2 PCDHA3 PCSK7 PCYT1A PDPK1 PDS5A PFKFB4 PIP4K2A PIP4K2B PITPNM1 PLAGL2 PLCH2 PLOD3 POU2F2 PPIP5K1 PPP1CB PPP2R2D PPP3CB PPP4C PPP4R1 PPP4R4 PSMC3IP PTPN21
PTPN9 PTPRA PYGO1 RAD51B RBM12B RBM19 RBMS3 RBP3 RECQL4 REEP5 REM1 RITA1 RPL19 RPL21 RPL23A RPL27 RPL32 RPL7A RPS12 RPS15 RPS18 RPS24 RPS3A RTCB S100A1
SCAMP3 SCAMP4 SCRN3 SDHC SFT2D2 SHH SIX5 SLC11A2 SLC12A9 SLC22A14 SLC22A17 SLC5A6 SMARCD3 SMCHD1 SNU13 SOCS6 SPATS2 SPIN1 SPN SPRY4 SPTSSA SRD5A3 STK3 STK4 STMN1
SUV39H2 TADA3 TAF11 TAF1A TBL1Y TBX19 TBX2 TBX4 TCEAL4 TEC TFAM TFAP4 TGFBR1 THAP12 TIA1 TLL2 TMEM214 TNFRSF10D TNFRSF9 TP53 TRPM2 TSSK1B TTC4 TUBA1B TUBGCP4
UBE2B UBE2E1 UBE2W UBOX5 UNC13A URB2 UTF1 VPS33A VWA7 WSB2 YES1 YIPF6 ZBED8 ZBTB7A ZCCHC4 ZKSCAN5 ZMAT5 ZNF234 ZNF3 ZNF480 ZNF506 ZNF614 ZNF813 ZNF835 ZSCAN26
